Organism: Mus musculus
Source: Enrichr library RNA-Seq Disease Gene and Drug Signatures from GEO
Set type: genes differentially expressed between conditions of a GEO RNA-seq study
Resource: http://www.ncbi.nlm.nih.gov/geo/

Up-regulated or higher (497):
Zbtb7a, Riok1, Ak2, Ybx1, Dnase1l1, GM20678, Cd84, Mau2, Edn1, Pced1b, Angel2, Abcc1, Mfap1b, Twf1, Creg1, Sh3bp5, Fryl, Ptbp3, Tbck, Rsrp1, Gpnmb, Cd300ld, Crebl2, Dido1, Tbrg4,
Cd53, Cnot9, Csf1r, Prkcd, Tmed10, Nsd3, Calm2, Htatsf1, Atp8a1, Nsa2, Acp2, Hnrnpll, Abcg1, Gpr137b, Gvin2, Kmt2e, Eif5b, Gm21596, Acot2, Rnf149, Nopchap1, Btg1, Irak4, Mtf2, Ifi209,
Eif4a1, Cdkn1b, Ptprj, Eps15, Arid5b, Psap, Ms4a6c, Soat1, Ywhae, Bnip2, Taf3, Tmem170b, Akr1a1, Gm6478, Drap1, Asl, Bptf, Abi1, Csnk2a1, Dpysl2, Tbrg1, Ifi211, Sat1, Ppp2r5c, Tacc1,
Nemf, Hnrnpu, Heatr6, Rpl41, Kansl2, Slc20a1, Dhx58, Tra2a, Rigi, Retreg2, Rab34, Cd47, Cpne2, Pbrm1, Dctn5, Lilrb4b, Rap2b, Actr2, Kif5b, Tut7, Rufy3, Csad, Samd8, Edem1, Frrs1,
Sass6, Apobec1, Fyb1, Tpr, Eea1, Gm28661, Knop1, Npc2, Klf13, Snrpb2, Maf, Top1, Cdv3, Cers6, Scamp2, Srd5a3, Mndal, H2-K1, Hmgb1, Dync1i2, Sri, Ptges3, Nek7, Pim1, Ccnj,
Fth1, Chd4, Ppp2r2a, Pnp, Prpf38b, Racgap1, Eif5, Ctsl, Cxcl2, Gm42669, Washc4, Capza1-ps1, Rbms1, mt-Co1, Taf1a, Irak2, Rdh13, Dse, Ap3d1, Cbfa2t2, Zc3h7a, Ranbp2, Exosc5, Notch2, Bnip3l,
Ppp3ca, Upf3b, G3bp2, Tapbp, Sh3glb1, Tnfrsf26, Nfkbia, Frg1, Slc39a1, Ptpn1, Eef1a1, Spp1, Rps12-ps9, Cox6b1, Gm9892, Golt1b, Rpl13a, Ssr3, Tax1bp1, Gm12250, Ubr2, Ttll3, Mknk2, Ugdh, Rab2a,
Cflar, Mtdh, Ccdc88a, Foxp1, Hsp90ab1, Rab32, Ms4a7, Fos, Tagap1, Sqstm1, Sub1, Ccl5, Cdkn1a, Ctsb, Pcnp, Mief1, Zc3h14, Chmp5, Pid1, Calm1, Il10rb, Baz2b, Actr3, Luc7l3, Uvssa,
Cox7a2, Rrbp1, Strbp, Gbp3, Cenpc1, Lgals3, Gm29216, Radx, Med21, Gadd45b, AC149090, Sgip1, Prdx3, Irf9, Tmem91, Ywhab, Zfp263, Zbtb35, Vapa, Clec12a, Cd44, Mdm2, Mmachc, Lpar1, Cybb,
Poldip3, Tuba1b, Stk38, Filip1l, Psmc1, Mrfap1, Zc3h12d, Pirb, Bhlhe41, Canx, Cxcl16, Psme1, Zmym6, Ppp2r5a, Rbm5, Mtpn, Prrc2c, Srpk2, Hk2, Slamf7, Lyz2, Ddhd2, Lat2, Zfp800, Sh3kbp1,
Akap13, Ccl9, Eapp, Rp9, Dync1li1, Gpd2, Skil, Snx10, Stat2, Ado, Timeless, Fabp5, Tep1, Mcl1, Il1b, Gnaq, Wipi1, H3f3b, Rnf167, Rbm8a, Nfe2l2, Rnf213, Impact, Trim30d, Zfp148,
Txn1, Prpf4, Id2, Itpripl2, Ddx24, Zmynd8, Iqgap1, Btg2, Efhd2, Gm2810, Nipa2, RP24-545I11, Psma2, Usp3, Bltp2, Selenop, Cln8, Itgav, Sel1l, Bcl6, Ppig, Slc25a4, Metap2, Ccdc6, Gtf2a1,
Ptafr, Ssr4, Nlrc5, Rnd3, Litaf, Ltap1, Nipsnap2, Itm2b, Arglu1, Uqcrb, Cyfip1, Rpl34, Kpna1, Dusp1, Brd2, Ddx6, Arl5c, Iigp1, Rps27l, Ifit2, Slc12a6, Atp2b1, Inpp4a, Nsun3, Pfn1,
Utp3, Gid4, Tnpo3, Anxa4, B2m, Ctss, Macroh2a1, Ccdc86, Dtx4, Tmf1, Eif3a, Csf2rb, Zc3hav1, Gas7, Gm19243, Tpm3, Psma7, Sod1, Cyrib, Gvin1, Mob3b, Trim30a, Usp37, Sp110-ps2, Gm6166,
Flii, Gm9843, Tceal9, Tmsb4x, Rpl19-ps11, Nab1, Rsad2, Csde1, Psma3, Ccnl1, Casp4, Acod1, Tbca, Abcc5, Colgalt1, Cdk11b, Eif3c, Gna13, Rgs2, GM10800, Plekha3, Adam17, Txnl4b, Gas2l3, Rock1,
Zc3h15, Dhx9, Phkg2, Mia3, H3f3a, Psmd11, Lcp1, Rsrc2, Ms4a6b, Mcu, Pola1, Brd3, Srgn, Ccl6, Pdap1, Art3, Set, Spi1, Nras, Rb1cc1, Sf3b2, Eif2s2, Oasl1, Mylip, Rell1,
Ptp4a2, Ube2h, Serbp1, Gm14328, Ssr1, Adam10, Srp19, Ppm1k, Rpl6, Vmp1, Pcmtd1, Sgk3, Milr1, Uchl5, Sbno1, Arpc2, Lamp1, Baz1b, Nampt, Pi4k2a, Serinc3, Nt5dc3, Klhl9, Slfn2, Csnk1a1,
Chek2, Washc2, Rab14, Cyb5r3, Ik, Itfg2, Dpm1, Wdr26, Ptprc, Gm2a, Pak2, Hnrnpc, Cep57, Synj2bp, Srsf5, Hsp90aa1, St13, Dennd1b, Kdm5a, Ccar1, Ldha, Rps8, Lyn, Prorsd1, Glipr1,
Eef1b2, Ppp1cb, Clk1, Zc3h11a, Csk, Rbm25, Otulin, Dusp3, Rraga, Lats2, Psma4, Clic4, Gpr157, Sppl2a, Zfp280d, Phykpl, Mbnl1, Tcf25, Zfyve27, Nmt2, Ncor1, Gm13148, Cdc5l, Hacd4, Gm15501,
Slc7a2, Cmpk2, Jak1, Ptpre, Hnrnph2, Ifi205, Gltp, Ifi203, Snx27, Nt5c3, Ncf1, mt-Nd6, Ier3ip1, Dnajc1, Alg11, GM10801, Srsf11, Ipo7, Tceanc2, Pgpep1, Lilrb4a, Fyn

Down-regulated or lower (499):
Bclaf1, Marf1, Cers5, Per3, Rpl5, Cst3, Fus, Ift46, Sod2, Dnaja1, Gm12218, Eif4a3, Sfpq, Slc16a3, Maml2, Nlk, C5ar2, mt-Nd4l, Fkbp8, Comt, Hnrnpl, Slc35f6, Ccdc63, Keap1, Rps27rt,
Fnip2, C1qb, Kdm3b, Acsl4, Tent5a, Usp34, Haus8, Mmp14, Parvb, Pja2, Tbl3, Ube2g2, Dhx30, Inpp5e, Ifit1, Wfdc17, Tiparp, Bmp2k, Mvp, Ccnd1, Ncaph2, Ttc4, GM9864, Rpl31, Elf1,
Ptma, Cebpd, 2310022A10Rik, Ndrg1, Gsk3b, Ric1, Abhd17c, Dhrs3, Dcaf6, Rac2, Limk2, Specc1, Cd5l, Dennd2c, Ran, Stx6, Smc1a, Irf7, Adap2, Ctsd, Ndufs1, Slc17a8, Prdx6, Cltc, Emc3,
Gls, Ipo9, Uba6, Prex1, Plec, Nckap1l, H2-D1, Nvl, Rpl37rt, Midn, Vezt, Kdelr2, Arl1, Pkp4, Taok1, Lgals1, Ifit3, Gm21970, Nrp2, Fer, L1cam, Sema4b, Incenp, Hectd1, Rrh,
Grn, P2ry10b, Ubap2l, Dock1, Dmac1, Polg2, Caprin1, Pi4ka, Prkaca, Hycc1, Tram2, Kdm5c, Nin, B4galt1, Rrm1, Tmem259, Rest, Tbc1d10b, Mif, Cetn3, Mpi, Polr3gl, Gm15427, Gm16288, Tecpr1,
Gcsh, Snd1, Sfxn2, Gm9493, Slc27a1, Pnrc1, Irf8, Rad9b, Abhd2, Mefv, Rps27, Arf2, Proca1, Atp6v1f, Clasp2, Snx2, Fbxo6, Las1l, Rplp1, Tmem167b, Gm12439, Cux1, Trpm2, Crls1, Rps6-ps4,
Laptm4a, Myof, Pygl, Ranbp17, Tex30, Greb1l, Gng5, Bpifc, Lyrm4, Ifi204, Ccdc163, Pmepa1, Gsr, Cul5, Ap2m1, Phf20, Syt11, Eef1akmt3, Cast, Zfp780b, Pmf1, Kazald1, Gm15616, Papolg, Erp29,
Arhgef40, Capg, Fgl2, Tada3, Arid2, Hsdl1, Capn12, Actb, Leprotl1, Sp140l2, Gm13216, Sdcbp, Ednrb, Pou3f1, Eno1, Mdn1, Atp6v0a1, Sf3a3, Themis2, Cfl1, Hmgn1, Maip1, Msl3, Lin9, Mrpl2,
Supt6, Eif3d, Imp4, Armh3, Qpctl, Tmem181a, Mybbp1a, Ubl5, Ets2, Get1, Pou2f2, D17H6S53E, Siae, Slc9d1, Tmem80, Plau, Map4, Snrpd3, Fam32a, Rps12-ps3, Larp4, Eif2ak1, Trf, Itpripl1, Gm14586,
Med25, Slu7, Pdgfa, Zc3h13, Bcl2a1a, Gm16523, R3hdm4, Nme7, Ptpn6, Ube2d3, Thg1l, Alkbh5, Pten, Brd4, Igf2bp2, Xpot, Snw1, Miip, Oaz1, Gm14277, Bend4, Lpl, Guf1, mt-Nd1, Arf6,
Herpud1, Washc5, Pitpnc1, Hps5, Xylt2, Snf8, Amd-ps1, Rps16, Gapdh, Lmbrd1, Rbm47, Nisch, Pbxip1, Atp6-ps, Ash2l, Col1a1, Nbeal2, TAZ, Tet2, Nit1, Gm13722, Nfic, Gm28438, Trim8, Lhfpl4,
Bhmt2, Gnat1, Dot1l, Srsf2, Rps12l1, Ilf3, Tob2, Rab31, Hgs, Aqr, Nol12, Stk40, Irf3, Chchd2, Ap2a2, Ptpra, Ctf2, Myom2, Nmnat1, Ivd, Ankrd17, Xiap, Katna1, Hp1bp3, Otub1,
Kmt5b, Ssh2, Kcnn4, Ybx3, Gm26992, Atp6v1a, Stat1, Rpl30, Atp5pb, Dynlt3, Gnas, Mafg, Rabepk, BC030499, Rtn4, Rangap1, Ranbp1, Crip1, Shisa5, Celf2, Aif1, Fam219b, Lgals3bp, Ctnnb1, Hmg20b,
Fam3c, Fam120a, Atf4, Ssh1, Afmid, Pf4, Tmem245, Myl6, BC030336, Hip1, Pdzd8, Adprh, Gm4034, Klhl24, Tyrobp, Srxn1, Tzmp1, Hyou1, Rps8-ps4, Rps13-ps2, Was, Eif4e, Fcgr4, Stxbp2, Rps27a-ps3,
Gm15596, P2rx4, Ube2z, Trps1, Rpl27, Pias1, Snx12, Ppp4r3a, Tcea2, Tecpr2, Tpt1, Nudt5, Pgd, Hars1, Cdk14, Rexo5, Ddc, Sipa1l3, Mtmr2, Cep44, Nkiras1, Gm7536, Mrpl46, Marcks, Klf9,
Cdk6, Rhoa, Pycard, Lrif1, Rassf2, Rpgrip1, Atp5f1e, Gpatch4, Msmo1, Pex19, Sf3b6, Eif2b5, Mkln1, Ebi3, Mga, Sdc4, Iigp1c, Tulp3, Rabl6, Atrip, Lcp2, Gm5844, Lman2l, Tnfaip1, Txnrd1,
Ncs1, Ece1, Kif16b, Decr2, Dtx3l, Anapc13, Prex2, Cabin1, Ifi27l2a, Polr1f, Tmem106a, Il6ra, Ly86, Rrm2, Trap1, Gm8226, Bcl2l1, Fcrl2, Arhgdia, Arhgap39, Kars1, Senp7, Eid1, Pde5a, Tor1b,
Ttyh2, Cox5b, Cd63, Rpl26, Gm28437, Csnk2a1-ps3, Camkk2, Ccnt2, Slc16a1, Usp18, Gm7363, Serpinc1, Pdp2, Gm4332, Dhrs7, Tkt, Vcp, Utp15, Odad1, Arhgef2, Eif1ax, Ap4m1, Evi2a, Scp2, Ica1l,
Ftl1-ps1, Stat3, Tubb5, Zfp696, Wdr82, Plin3, Gm10123, Emp3, Rps25, Fbxo46, Ppm1h, Trappc5, Rpl36a-ps3, Dedd, Myh9, Rpl8, Rbm8a2, Tma16, Itgb1, Rpl27rt, Odc1, Rpl4, Gatm, Ppil4, Cdan1,
Crebbp, Fgfr1, Ccnd2, Ilrun, Tle5, Arpc4, Gm12643, Cars1, Supt7l, Agpat1, Inip, Slc38a9, Mob3c, Mat2a, Hadh, Ist1, Rnf214, Relch, Fcgr1, Gm44609, Cul4a, Clec4d, Zmat2, Fubp1

Gene list: GPR65 BMDMs Knockout GSE69445
Study: GSE69445
